Organism: Homo sapiens
Source: Harmonizome dataset Carcinogenome Chemical Perturbation Carcinogenicity Signatures
Set type: small molecule perturbation
Association: gene-small molecule perturbation associations by differential expression of gene following small molecule perturbation
Measurement: gene expression by L1000 assay

Increased expression (10):
ABHD4, SPAG4, SUV39H1, LAGE3, PSMB10, NT5DC2, FCHO1, DAD1, AURKB, OIP5

Decreased expression (7):
HSPA8, HSPA1A, CAB39, CCNB1, S100A8, TIPARP, ADGRE5

Set: CRCGN015_MCF10A_48H:A17
shahrm perturbation at 48 h in MCF10A (Carcinogenome)
